AC-59-ZD79_10uM
Homo sapiens, Harmonizome dataset NIBR DRUG-seq U2OS MoA Box Gene Expression Profiles

Dose=10uM, N6-Methyladenosine (Novartis, 102175)

Link: https://pubchem.ncbi.nlm.nih.gov/compound/102175
Set type: drug perturbation
Association: gene-drug perturbation associations by differential expression of gene following drug perturbation
Measurement: gene expression by RNA-seq

Increased expression (9):
- RPS16 (ribosomal protein S16)
- MYL12B (myosin light chain 12B)
- RNF181 (ring finger protein 181)
- RPL32 (ribosomal protein L32)
- PSMB7 (proteasome 20S subunit beta 7)
- NT5DC2 (5'-nucleotidase domain containing 2)
- IFI27L2 (interferon alpha inducible protein 27 like 2)
- PPDPF (pancreatic progenitor cell differentiation and proliferation factor)
- MRPL52 (mitochondrial ribosomal protein L52)

Decreased expression (2):
PHKG2 RAB3B
